Organism: Homo sapiens
Source: CM4AI KOLF21J CRISPRi Gene Perturbation Atlas, Harmonizome

Up-regulated genes (190):
A1CF, ADAM33, ADRB1, AGXT2, ANGPTL5, AQP10, ARB2A, ARL9, ASB12, ASIC3, BCO1, BHMT2, BMS1, BSND, C11orf91, C11orf97, C19orf67, C1QL3, CACNG2, CALML6, CAPN14, CCDC88C, CD300LF, CD300LG, CD33,
CDCP2, CDH12, CDHR5, CFAP184, CIMIP2B, CIMIP3, CIMIP6, CLEC2A, CLXN, COX6A2, CPA1, CPNE6, CPS1, CRYBG1, CYBB, CYP2D6, DCT, DDC, DEFB116, DLST, DMRTA2, DNASE2, DQX1, DUSP29, E2F8,
EIF4H, EPGN, ESAM, FAM217B, FAM228A, FBN2, FCN1, FGR, FOXD1, FSCN2, GABRB3, GAL3ST2, GATA4, GIMAP2, GLUD2, GLYCTK, GMCL2, GOLGA6B, GPC5, GPR142, GPR88, GPRC5A, GSTA4, GSTT2B, HBZ,
HIGD2B, HMX3, HSD17B13, IFNK, IL5, ITGAL, KCNK12, KCNK16, KIR2DL1, KLF1, KLK3, LGALS12, LRRC43, LRRC70, LRRN4, LTB, LVRN, LY6H, MAN1A2, MAP2K4, MBD1, MBLAC1, MFRP, MLX, MMP17,
MR1, MTOR, NDRG1, NOTCH2NLB, NOTCH2NLC, NOTCH3, NPIPB15, NR5A1, NRROS, NUTM2A, NUTM2F, OIT3, OR1B1, OR2L5, OR56A4, OR56B1, OR6J1, OTP, OTUD6A, PAFAH2, PASD1, PCDHGA3, PCDHGA9, PCK1, PECAM1,
PLET1, PPP1R3A, PPP2R2D, PRG2, PRPF18, PRXL2C, R3HDML, RAB1B, RBM15B, RERGL, RHAG, SAG, SCRT2, SERPINB11, SERPINB8, SIM1, SIRPB1, SLC22A13, SLC22A16, SLC22A25, SLC26A9, SLC5A1, SLC6A4, SLCO1C1, SLFN12L,
SPAAR, SPINK13, SPINK7, SPRED2, SQOR, SRPK3, SSTR4, SSX5, STAM2, STOML3, SUN3, SYCP1, SYT5, SYTL4, TACR2, TAF8, TEX48, TEX52, TEX54, TMEM150B, TMEM184A, TMEM213, TNIP2, TNIP3, TNK2,
TRIM74, TRIM77, TRIP6, TSSK6, TUBA4B, USH1G, VARS1, VMA22, WFDC11, WNT3A, YBEY, YY2, ZMAT3, ZNF281, ZNF596

Silenced gene: LTA4H
